Gene list: CRCGN015_MCF10A_48H:D22
Species: Homo sapiens
Database: Harmonizome dataset Carcinogenome Chemical Perturbation Carcinogenicity Signatures
Description: n,n-dimethyl-n'-[3-(trifluoromethyl)phenyl]urea 96.55 um perturbation at 48 h in MCF10A (Carcinogenome)
Set type: small molecule perturbation
Association: gene-small molecule perturbation associations by differential expression of gene following small molecule perturbation
Measurement: gene expression by L1000 assay

Increased expression (6):
- FKBP14 (FKBP prolyl isomerase 14)
- E2F2 (E2F transcription factor 2)
- PRR7 (proline rich 7, synaptic)
- HDGFL3 (HDGF like 3)
- HBA1 (hemoglobin subunit alpha 1)
- UTP18 (UTP18 small subunit processome component)

Decreased expression (14):
- HEATR1 (HEAT repeat containing 1)
- FOXJ3 (forkhead box J3)
- MSMO1 (methylsterol monooxygenase 1)
- PSMD10 (proteasome 26S subunit, non-ATPase 10)
- KRT14 (keratin 14)
- DNAJB6 (DnaJ heat shock protein family (Hsp40) member B6)
- STXBP2 (syntaxin binding protein 2)
- ATG4A (autophagy related 4A cysteine peptidase)
- MVP (major vault protein)
- REEP1 (receptor accessory protein 1)
- ATP12A (ATPase H+/K+ transporting non-gastric alpha2 subunit)
- OAT (ornithine aminotransferase)
- JAK1 (Janus kinase 1)
- ARAP3 (ArfGAP with RhoGAP domain, ankyrin repeat and PH domain 3)
